Gene list: CPC020 A549 6H-s(-)-timolol-10.0
Species: Homo sapiens
Database: Enrichr library LINCS L1000 Chem Pert
Set type: genes differentially expressed after treatment with a drug or compound
Resource: https://clue.io/

Up-regulated or higher (85):
CDK19, TMEM230, COPZ2, SCRN1, APMAP, CDK5R1, NPHP4, TRIM13, ITGA8, ASB4, ENPP1, ALMS1, ARID5B, YJU2, ARFIP1, TIPARP, ERG28, GRM5, DDX23, AMDHD2, ASGR2, LAP3, HOOK2, DSC2, LGI1,
BCL6, CCDC59, ADRA1A, ANO10, CORIN, APOBEC3B, PRCP, AURKA, PTPRJ, DYRK1B, EPS15, CD33, FLT1, ACVR1, DBP, GJB3, IGHM, ANKFY1, ECHDC2, ADRA2B, APOBEC3A, ESR1, ABCD3, FBXO24, SMYD3,
CCDC144A, CDC14B, C5, SLC5A6, BTF3P11, DSN1, SORBS3, ADA, SRC, ADRB2, ADRA2A, CHCHD7, GAPDH, EHD2, ADH5, PLS1, NRIP3, ZNF451, USP6NL, IL16, FRZB, C11orf71, EIF3M, ATP2C1, HNRNPA3,
HLA-DRA, KLHL22, ASCL1, OTOF, CCL18, ATOSB, BCAP29, BTBD2, FSTL3, C14orf93

Down-regulated or lower (64):
ADAMTS7, ADCK2, AKIRIN2-AS1, AKR1A1, AKT1, APEX1, APOA1, AQP1, ARHGAP35, ARHGDIA, ATP2A3, ATP2C1, ATRX, BEST2, BICD2, C6orf62, CACNA1G, CALU, CALY, CARMIL1, CDC45, CDH3, CDKN2D, CPNE6, CYP2R1,
CYP3A7, DNASE1L1, DNASE1L2, DTNA, EIF1AX, ERBB3, FAM149B1, FAM153A, FDFT1, GAPDH, GGCX, GP9, GPNMB, GYG2, GYS1, HAVCR1, HNRNPH2, HSPA13, IGF2BP2, IGFBP6, IMPDH1, KNG1, KRIT1, MVB12B, NR3C1,
NR3C2, PCMT1, PODNL1, PPP2R5D, PPWD1, PRPF18, PTPRC, RAC2, RPS6KA1, SH3BP5, TM2D3, TMEM131L, XBP1, ZKSCAN4
